Organism: Homo sapiens
Source: Enrichr library LINCS L1000 Chem Pert
Set type: genes differentially expressed after treatment with a drug or compound
Resource: https://clue.io/

Up-regulated or higher (137):
GLRX LMOD1 CXCL2 POLD4 CTDSP2 CEBPD IGBP1 SPON2 HBP1 TLE4 CD55 LRP10 SULT1A1 ABHD4 FCGBP DUSP4 PTPN2 MYO1D OPTN STAR ABCA1 MEIS1 IRS2 ITPR3 SERPINF1
KLHL24 SYF2 GRN GULP1 SNHG32 TGIF1 SEMA4C DIAPH2 PAPSS2 KDM3A LGALS3 WDTC1 ORAI3 ZFP36L2 HBB POLR1D SPINK1 ABCC3 NUPR1 IFI6 ST6GALNAC2 MAP3K8 ITGAV SYT1 RARRES1
HLA-E SPSB3 GJA1 FOXO4 MTMR11 LGALS8 GCC2 INSR SAT1 MFGE8 PLEKHA5 STON1 GABARAPL1 BCL6 DUSP1 PLIN2 GPNMB ZNF277 RIOK3 MXI1 FTH1 ZMIZ1 GLUL DCN CALCOCO1
CDIPT F13A1 DDX3Y ACKR3 EIF4B APOD USP3 SELENOP AOX1 TFPI MAPKAPK2 CBLB IGF1R TSC22D3 GREM1 FZD5 PBXIP1 IDS GBP2 NDRG1 CAMLG MAF EGR1 HMOX1 VAT1
YPEL5 SOD2 CD163 ADAMTS1 PLPP3 IFITM1 STOM NR4A2 SH3BGRL RGS2 SQSTM1 MAOA TFPI2 DEPP1 TNFSF10 RNMT RAB31 SOX4 PIK3IP1 SERPING1 PDK4 FOXN3 C14orf132 IRS1 STAT1
ANXA10 BTG1 NFIL3 LXN NBR1 AKR1C3 IFITM2 TAGLN S100P ECHDC2 NBPF10 TPP1

Down-regulated or lower (104):
- ACSL1 (acyl-CoA synthetase long chain family member 1)
- AKAP7 (A-kinase anchoring protein 7)
- ASNS (asparagine synthetase (glutamine-hydrolyzing))
- AURKA (aurora kinase A)
- AZGP1 (alpha-2-glycoprotein 1, zinc-binding)
- BIRC5 (baculoviral IAP repeat containing 5)
- BUB1 (BUB1 mitotic checkpoint serine/threonine kinase)
- CCNA2 (cyclin A2)
- CCNB2 (cyclin B2)
- CCNF (cyclin F)
- CDC25A (cell division cycle 25A)
- CDC42 (cell division cycle 42)
- CDC6 (cell division cycle 6)
- CDK1 (cyclin dependent kinase 1)
- CDKN3 (cyclin dependent kinase inhibitor 3)
- CENPE (centromere protein E)
- CENPU (centromere protein U)
- CEP55 (centrosomal protein 55)
- CIT (citron rho-interacting serine/threonine kinase)
- CKS1B (CDC28 protein kinase regulatory subunit 1B)
- CNN3 (calponin 3)
- CSE1L (chromosome segregation 1 like)
- DCK (deoxycytidine kinase)
- DHCR24 (24-dehydrocholesterol reductase)
- DNAJC9 (DnaJ heat shock protein family (Hsp40) member C9)
- DTL (denticleless E3 ubiquitin protein ligase adapter)
- EBP (EBP cholestenol delta-isomerase)
- EIF5 (eukaryotic translation initiation factor 5)
- FEN1 (flap structure-specific endonuclease 1)
- FGFBP1 (fibroblast growth factor binding protein 1)
- FOSL1 (FOS like 1, AP-1 transcription factor subunit)
- GINS2 (GINS complex subunit 2)
- HMGCS1 (3-hydroxy-3-methylglutaryl-CoA synthase 1)
- HMMR (hyaluronan mediated motility receptor)
- IDI1 (isopentenyl-diphosphate delta isomerase 1)
- INSIG1 (insulin induced gene 1)
- ITGA6 (integrin subunit alpha 6)
- KIF20A (kinesin family member 20A)
- KLK11 (kallikrein related peptidase 11)
- KLK5 (kallikrein related peptidase 5)
- KPNA2 (karyopherin subunit alpha 2)
- KRT14 (keratin 14)
- LBR (lamin B receptor)
- LMNB1 (lamin B1)
- LSM4 (LSM4 homolog, U6 small nuclear RNA and mRNA degradation associated)
- MAD2L1 (mitotic arrest deficient 2 like 1)
- MALL (mal, T cell differentiation protein like)
- MAP4K4 (mitogen-activated protein kinase kinase kinase kinase 4)
- MCM10 (minichromosome maintenance 10 replication initiation factor)
- MCM4 (minichromosome maintenance complex component 4)
- MELK (maternal embryonic leucine zipper kinase)
- MKI67 (marker of proliferation Ki-67)
- MRPS16 (mitochondrial ribosomal protein S16)
- MRTO4 (MRT4 homolog, ribosome maturation factor)
- MSMO1 (methylsterol monooxygenase 1)
- MYBL1 (MYB proto-oncogene like 1)
- MYCBP (MYC binding protein)
- NCAPG (non-SMC condensin I complex subunit G)
- NCAPG2 (non-SMC condensin II complex subunit G2)
- NCAPH (non-SMC condensin I complex subunit H)
- NDUFAF3 (NADH:ubiquinone oxidoreductase complex assembly factor 3)
- NEIL3 (nei like DNA glycosylase 3)
- NET1 (neuroepithelial cell transforming 1)
- NME1 (NME/NM23 nucleoside diphosphate kinase 1)
- NT5DC2 (5'-nucleotidase domain containing 2)
- PAICS (phosphoribosylaminoimidazole carboxylase and phosphoribosylaminoimidazolesuccinocarboxamide synthase)
- PARP2 (poly(ADP-ribose) polymerase 2)
- PBK (PDZ binding kinase)
- PHGDH (phosphoglycerate dehydrogenase)
- PLAU (plasminogen activator, urokinase)
- PLK1 (polo like kinase 1)
- POLA2 (DNA polymerase alpha 2, accessory subunit)
- POLE2 (DNA polymerase epsilon 2, accessory subunit)
- PRSS23 (serine protease 23)
- QDPR (quinoid dihydropteridine reductase)
- RANBP1 (RAN binding protein 1)
- RFC3 (replication factor C subunit 3)
- RFC5 (replication factor C subunit 5)
- RPA3 (replication protein A3)
- SCD (stearoyl-CoA desaturase)
- SCGB2A2 (secretoglobin family 2A member 2)
- SFN (stratifin)
- SHCBP1 (SHC binding and spindle associated 1)
- SLC2A6 (solute carrier family 2 member 6)
- SMC2 (structural maintenance of chromosomes 2)
- SPC25 (SPC25 component of NDC80 kinetochore complex)
- SPINK5 (serine peptidase inhibitor Kazal type 5)
- SPP1 (secreted phosphoprotein 1)
- SRM (spermidine synthase)
- SRSF2 (serine and arginine rich splicing factor 2)
- SRSF3 (serine and arginine rich splicing factor 3)
- SRSF7 (serine and arginine rich splicing factor 7)
- STMN1 (stathmin 1)
- TACC3 (transforming acidic coiled-coil containing protein 3)
- TFDP1 (transcription factor Dp-1)
- TK1 (thymidine kinase 1)
- TRA2B (transformer 2 beta homolog)
- TRIP13 (thyroid hormone receptor interactor 13)
- TUBB4B (tubulin beta 4B class IVb)
- UAP1 (UDP-N-acetylglucosamine pyrophosphorylase 1)
- UBE2C (ubiquitin conjugating enzyme E2 C)
- UBE2S (ubiquitin conjugating enzyme E2 S)
- VRK1 (VRK serine/threonine kinase 1)
- ZWINT (ZW10 interacting kinetochore protein)

Set: LJP006 HME1 24H-NVP-TAE684-0.37
